Organism: Homo sapiens
Source: Enrichr library RNAseq Automatic GEO Signatures Human
Set type: genes differentially expressed between conditions of a GEO RNA-seq study

Up-regulated or higher (250):
ABCG2, ABL2, AC011330.5, AC026348.1, AC090094.1, AC096949.1, ACACA, ACAP2, ACOT11, ADCY7, ADCY9, AFF1, AFF4, AHNAK, AHNAK2, AKAP11, AKAP13, ALPK2, AMOTL1, ANKRD17, AP000769.1, APOL6, ARFGEF1, ARFGEF2, ARHGAP29,
ARHGEF12, ASH1L, ASXL2, ATG2B, ATM, ATP13A3, ATP2B4, ATP7A, ATXN1L, BACH1, BDP1, BIRC3, BIRC6, BLTP1, BLTP3A, BRWD3, CALB1, CAMSAP2, CBL, CCDC144BP, CCDC186, CCN2, CD109, CH17-296N19.1, CHD6,
CHD9, CICP14, COL4A5, CPD, CPEB4, CPLANE1, CRIM1, CRYBG3, CSPG4, DDI2, DENND4C, DGKH, DHFRP1, DICER1, DIP2B, DMXL2, DSG2, DST, EDEM3, EGFR, EGR1, EPG5, EPPK1, ERCC6, ERMP1,
ETS1, FAM169A, FAM199X, FASN, FAT1, FBN2, FHIP1A, FMNL2, FNDC3B, FOS, FOSB, GALNT4, GLS, GNL3L, GPATCH2L, GPNMB, HEATR5A, HECTD4, HERC1, HERC2, HIPK1, HIPK3, HOOK3, HSPG2, IGF2R,
IGFL1P1, INSIG1, IREB2, ITGAV, ITGB1P1, ITGB8, ITPR2, KAT6A, KDM6A, KIAA1671, KIF1B, KITLG, KLHL11, KMT2A, KMT2C, KMT2D, LDLR, LEMD3, LMTK2, LPIN1, LRATD2, LRBA, LRP1, LRP6, LRRC37A4P,
LSM12P1, LSS, LTB4R2, LUZP1, LYSMD3, MACF1, MAN1A1, MAN1A2, MDN1, MED13L, MFAP3, MGA, MIB1, MIGA1, MSMO1, MYCBP2, MYLK3, MYO5A, NABP1, NAV2, NBEAL1, NBPF19, NBPF20, NCOA2, NCOA3,
NCR3LG1, NF1, NFAT5, NOTCH2, NPC1, NSFP1, NUFIP2, OAS3, OBSCN, OR2C3, OSBPL8, PANK3, PCNX1, PDP1, PDPK1, PEAK1, PEG10, PFKFB2, PFN1P2, PHF6, PHLPP2, PIK3C2B, PIKFYVE, PKD1P1, PKD2,
PPIP5K2, PRKDC, PRR14L, PRRC2C, PTAR1, PTCH1, PTPN14, PURB, PZP, RAPGEF6, REL, REV3L, RICTOR, RNF213, ROBO1, ROCK2, RP11-458D21.5, RP11-529K1.3, RP11-619A10.1, RP2, RP5-1022E24.6, RRM2B, SACK1B, SASH1, SCD,
SCIN, SCRN1, SECISBP2L, SEMA3C, SLC26A2, SLC38A2, SLC4A7, SLC5A3, SLFN5, SMAD5, SMG1, SMG1P3, SMG1P4, SPAG9, SPIN4, STARD4, STEAP4, SYDE2, SYNE2, SYNM, TANC1, TAOK1, TASOR2, TATDN2P2, TCAF1P1,
TET3, TFRC, TMED8, TRIM2, TRIO, TTN, UBR3, UBR4, UBR5, UBXN7, UHMK1, USF3, UTRN, VGLL3, VPS13B, VPS13C, WASHC4, XIAP, XRN1, ZBED10P, ZBED6, ZBTB38, ZNF106, ZNF420, ZNF714

Down-regulated or lower (250):
AP003419.11, SARNP, EDF1, SLC44A3-AS1, SAMD11, LDOC1, AL031664.1, MYL9, EIF4EBP1, RPL19, MT-ND1, HMGN3, NOP16, DYNLL1, CDCA3, MLST8, ERCC1, ID1, YJU2, FABP5P7, CCDC86, ACOT13, KRT18, RTL8A, MANF,
TGFB1, RP11-641D5.1, LSM2, MEA1, RP11-1212A22.4, C11orf24, OST4, EVA1C, CWC15, COX7B, FABP5, CDK2AP2, KRTCAP2, SLC25A28, RP11-277P12.6, IFITM2, WASH7P, IFTAP, PLP2, CSAG1, GNG5, NDUFS8, MTATP6P1, MTND1P23, NDUFB10,
RPL27A, NPIPB11, PA2G4, GPS2, TPM2, CLU, EIF3G, ATP6V0C, NDUFA3, HDDC2, ZNF414, HSPA8, EEF1B2, SRM, ATP5PF, THOC7, HLX, MT-ND4, RPS27, IFITM1, C5orf63, AATF, PTMS, CDC37, TMSB10,
IMPDH2, ZNG1F, CTDNEP1, NUTF2, ATP5MC2, RP11-305M3.2, BTF3, SLX9, INSL4, EMC6, TUBA1C, MDH2, HHLA2, FAM162A, PMEPA1, ASNS, MT-CYB, NXPH4, GRB10, UBE2C, CRIP2, DMAP1, CLDN22, ZDHHC12, RPL26,
HCFC1R1, AURKB, PLAUR, MIX23, DDRGK1, ALG3, ATOH8, PFDN5, RPL11, EIF3CL, RPS24, EIF3M, RP4-583P15.14, HMGB1P5, FIBP, RP11-466H18.1, VPS72, NDUFV2, SERPINB6, RPL38, PPIAP22, ZNF358, TUBB4B, BMP6, CNOT3,
ATP5MF, ACTC1, PRAF2, LMO4, TRAPPC1, NDUFS6, FAM156B, ZNF593, SAMD1, MT-ND3, PRR14, CSNK2B, C11orf98, PSMG1, CHCHD10, CAPNS1, ID3, MT-ND2, PGBD3, RAB11B, SMN2, HMG20B, MND1, COL18A1, PEMT,
TUBA4A, MT-CO3, MRPL24, VIM, TBCA, RPL35, MT-CO2, DYNLRB1, NDUFB4, GADD45GIP1, GTF2IP20, ATP5IF1, MALSU1, FSTL4, SF3A2, SH3BGRL3, RP11-234B24.6, H2AX, RPL28, RANBP1, SMOX, RP11-500M8.7, RTRAF, CRIP1, TNFRSF6B,
RP11-2C24.9, GPX4, MT-ND6, MTRNR2L8, KRT17, RPL12, ID2, SGTA, ZNF692, SNRPD1, TAGLN, RSL1D1, SNRPA, RP9, CDC42EP1, NUDC, VEGFB, C19orf53, GNG11, RP11-298I3.5, KRT81, BUD31, THYN1, PPDPF, PFDN4,
ZYX, THAP4, RP11-468E2.1, S100A11, ADAMTSL5, LUZP6, MTRNR2L1, BABAM2, GRINA, BEGAIN, IFITM3, HHLA1, AC004057.1, POLR2J, TMEM11, ARHGDIA, RNASEK, MYBL2, HR, SORD2P, SF3B4, IGFBP3, MRPL17, PHGDH, RPL36A,
RP11-61N20.3, MARCKSL1, CCDC59, MT-ATP6, ANP32B, NOC4L, PDCD5, RP11-572P18.1, RPL32, RWDD1, MRPS2, AUP1, COL15A1, NAA10, POP7, AC110615.1, FXYD5, PTTG1, RPL23AP42, RPL37, RP11-326A19.5, NPRL3, PDLIM7, ERP44, DBI

Gene list: Determine Txndc9 Hepatocellular Progression GSE113400 1
Study: GSE113400
